Organism: Homo sapiens
Source: Harmonizome dataset LINCS L1000 CMAP CRISPR Knockout Consensus Signatures
Set type: gene perturbation
Association: gene-gene associations by differential expression of gene A following perturbation of gene B
Measurement: gene expression by L1000 assay

Increased expression (249):
MDK MAGEA3 SERPINA1 SPRED2 BAMBI KRT19 LGALS3 SNHG32 HSPA1A DLK1 MAGEA12 ID3 DKK1 KRT18 TCIM CAMK2N1 ATOX1 CDH1 GSTO1 PHLDA1 BASP1 DSP ADH5 MSMB ATF3
CSTA GALNT6 MAL TSC22D1 DHRS2 GRN CXCL13 ENOPH1 GREB1 S100P ADM ICAM2 CST1 AKR7A2 SAT1 FTH1 SLC25A46 CDKN1A MAGEB2 NEDD9 SPINT2 MGMT PPBP SLC25A6 MUC5B
KRT8 TFF1 GABRP ASMTL EPCAM MME KRT13 DDIT4 IFI6 TBX3 NQO1 PTK2 UTP14A ADD3 CAPG TRIM8 CCL5 CD3D SLC39A4 PITPNC1 RAB25 SERPINB1 IGBP1 IFT20 VDAC1
LGALS2 RPS4Y1 MAGEA1 TFF3 EIF5A ISG15 RAP2C SLC6A14 CETN2 GDF15 COL2A1 IGFBP2 MMP9 MARCKSL1 VEGFA SSR4 MVP ENPP2 CLU CIAO3 TEX10 RGS10 SMYD2 SIRT3 NHS
RAP1B SNCA GSTZ1 PTGES NQO2 GMPR HSPA8 AGR2 CEMIP COLEC11 TKTL1 BCL2L1 PF4 MUC16 ZNF277 GATA3 ITPR3 MCUR1 CPS1 NOP53 CYBA DDX42 NSDHL RPS14P3 RAMP1
DHRS7 XPNPEP1 ABCG2 FXYD2 SCO2 FXYD3 IFI27 IL2RG FXR1 ROBO1 CCNB1IP1 SERPINB6 CD52 CRYBG1 SPATS2 ALDH5A1 MYL6B COL6A3 FGFR3 PRAME LETMD1 SLC1A1 FBP1 TBC1D9 SNAP25
NEBL DNAJC15 HMGA1 TCF7 ITM2C ATF4 SCGB2A1 CHST15 KLHL24 TAPBP AMH CYP1A1 CD8A PFDN5 R3HDM4 PLXNA1 ZNF652 COA1 IFI30 SERPINH1 IER2 RPS9 ADI1 OGDHL ARMCX6
BPHL CUTA COL9A3 ACTA2 EYA2 BCAS3 PSME1 STX18 PHLDA2 TFPI PTPRCAP EIF3L WARS1 TESC TSPAN8 TRIM2 CRYL1 LY75 WNT5A CYP4B1 CUEDC2 MAGED2 BPGM TMEM243 ASS1
LY6E TDRD3 NAT1 HSPB1 DDIT3 UFM1 MAP2K6 GUCY2C PTEN RAB40B ARHGAP26 GMDS SYT1 BNIP3L CIAO2B H2AC6 CLIC1 OGFOD3 SERPINB9 BRINP3 TNIP1 SH3TC1 S100A11 GCAT AQP9
LTB CNDP2 LCK CD3E CD4 SULT1E1 RHOB TBC1D4 DDAH2 GPRC5C VWF CLNS1A ATP6V1F SERPINA5 POLR2G TRIOBP ELOVL2 ASB13 PRR5 LGALS3BP EIF4B TUBA1A NAP1L1 CDKN1B

Decreased expression (249):
S100A8, MAP7, MFAP5, TXNDC9, S100A9, AKR1B10, CXCL14, POSTN, CRYAB, FABP4, RNASE1, CLEC2B, PPP2R5E, PLN, DNAJA3, FHL1, AQP1, PCP4, PLA2G2A, LRIG1, GLS, WT1, GAS1, GPM6B, DPYSL3,
TUBA4A, FZD6, TGFBR3, TMEM47, PHACTR2, PCCB, CHRDL1, CEACAM6, GSTA4, SOX11, LIMCH1, ST6GALNAC5, DES, S100A7, SPRR1B, TMEM45A, PDLIM3, PDGFD, COL11A1, GJA1, GRIA2, MS4A4A, PPL, ID4, RTN4,
RAPSN, CADM1, VSIG4, CDC20, CCT5, ALOX5, MYH11, REEP1, PLSCR4, NOTCH2, TPD52L1, F13A1, RNPS1, PDZK1IP1, ANK2, ELANE, SASH1, HAT1, RARRES2, HSPA2, NIBAN1, CASP10, SORBS1, KIF14, PTGIS,
CST6, ASPN, PI3, SLPI, LMO3, HOXA5, FRZB, LUM, IMPA2, TCF4, BNC2, ACAT1, CD200, MN1, LSM5, ADCY2, SLC16A1, CCL2, ITGA7, SLC38A1, PIP, CFH, DDR2, HIPK3, SPRR1A,
ACTC1, CD163, PTPRZ1, CXCL6, LY6D, NMU, TAGLN, ITGA6, EPHX1, PLAU, IL13RA2, GATM, SLIT2, SUB1, C1QB, ACTG2, ARHGEF4, KLK8, CNOT7, EIF5B, CTSG, TNFAIP6, TMEM158, CHI3L1, KLK7,
FGFR1, FGFBP1, CPE, CCL8, GAL, ATP2B4, SLC1A3, OLFML2A, REXO2, PPP1R1A, ICMT, ABCA8, ASPH, SUPV3L1, SPINK1, MS4A6A, NDUFB4, ZBTB35, TYRP1, GPM6A, CLIC5, EREG, SPON1, SRRM2, PRKD3,
DHCR24, CSGALNACT1, SLC43A3, EIF4G1, ADCY7, GOLM1, PCDH17, AHNAK2, CD34, ADGRL2, NCAM1, MCM6, TSC22D2, TENT4A, IGF1, BTBD3, CRIP2, H2AX, SERPINB4, DCN, PDGFRL, KCNS3, BMAL2, EPB41L3, CPVL,
PIM1, YBX3, DSC2, GFPT2, NLGN4X, CA2, DAPK1, BAG2, NBPF10, ABCB1, KHDRBS3, MOB4, EMP1, CASP1, AGT, ADGRL3, SEC62, MAGI2, SLC7A8, PRDX2, SUCO, KIF1B, CALML5, FABP7, NMB,
THBD, SFRP4, BCHE, LYVE1, CAV1, AHCYL1, GPC4, PTS, CASQ2, ADGRA3, ERC1, PRUNE2, ADD2, LMOD1, VLDLR, ZDHHC11, PTGER4, PON3, ANKRD10, RDX, ANOS1, FSTL1, FBLN1, PPP2R3A, AGAP1,
MOCOS, SLURP1, SIRPA, CELF2, EIF5, FNDC3B, CCL13, AZGP1, SYNM, SOSTDC1, PRC1, FMOD, CD14, TSPAN7, THBS2, SST, INTS3, ARL5A, STON1, SLC29A1, KRT1, SEMA6A, CLCA4, BRD4

Gene list: CDKL5
cyclin-dependent kinase-like 5. This gene is a member of Ser/Thr protein kinase family and encodes a phosphorylated protein with protein kinase activity. Mutations in this gene have been associated with X-linked infantile spasm syndrome (ISSX), also known as X-linked West syndrome, and Rett syndrome (RTT). Alternate transcriptional splice variants have been characterized. [provided by RefSeq, Jul 2008] (NCBI Entrez Gene Database, 6792)
Link: https://ncbi.nlm.nih.gov/gene/6792
